# ASB13

Organism: Homo sapiens
Source: CM4AI KOLF21J CRISPRi Gene Perturbation Atlas, Harmonizome

Up-regulated genes (219):
OTUD7B GRB10 TLR9 NIPAL4 ANKRD62 NRROS SLC20A2 PGC KCNJ9 PHKA1 CCL27 FBXO8 IGFL3 GYPB CCDC9B RBMXL2 AQP1 SGSM1 CPA3 TSPAN19 SLC22A16 KIAA0753 PCNX1 SELP LTB4R2
ADAM8 MMP12 SERPINA11 GPR149 PLCL2 SPNS3 MAGEA12 OVCH1 PGR AKAIN1 IRAK4 XKR6 BLCAP GARIN1A APOC2 PAN3 CCDC178 GIMAP8 AEBP2 CNR2 NANOS2 EGR3 PDAP1 PITX3 IL17A
OIT3 CYRIA PAPLN FOXN4 MISP TDG MROH8 RGCC CXCL16 RBCK1 THRSP DYRK2 ZNF2 FCN1 BIRC3 TCF7L1 TMEM238L RAB40AL MAB21L1 WDR27 HEPACAM AAMDC NOG SPATA31G1 SIGLEC9
FLNC GRIK2 CIMIP6 HAS2 NXPE2 CATSPER3 STXBP5L BRPF3 SPDYE11 NAGS SOSTDC1 SPEM2 CIROZ SLC6A17 MUC13 TNFRSF13B BEST3 CCDC166 SHOC1 ASB9 KRT86 SYNGR4 SLC30A2 MSTN TMEM270
USP11 DDX18 OR52N5 UGT2B17 TRABD2A DHX58 MAP3K7CL GJA3 SPRN SETSIP GTF3C2 POR NR1I3 MYL4 MYCL NDUFA10 LYZ OR51L1 CHI3L2 KLK11 MCCD1 SHISA9 F2RL3 CCN6 IL23R
NLRP6 ACKR1 SPP2 TMPRSS11F ERICH6B FAM9C CX3CL1 ADGRE3 PCDH1 NCF1 SIAH3 UGGT1 HEATR6 MAGED4 LMF1 BEND2 TEX38 ADGRE1 PRPF40B MYF6 TUBA4B KASH5 SBSN ALOX5 NBPF4
ILDR2 HCN1 NT5DC4 CLSTN3 TMIGD1 FAM90A24 SLITRK4 EXOSC2 GABBR1 WFDC10A SMIM43 CABCOCO1 GJB3 CD160 OR2A1 ACSM4 LGALS14 ADAMTSL1 MUC19 NPIPB8 CCDC24 OXGR1 TEAD1 FAR2 ZNF684
CFAP47 DUS3L CHRDL2 DUSP8 NOTCH2NLB NPR3 DDC NEU4 ACVR2A IL12B AQP8 ERICH3 IL17RC KCNA7 ID1 SLC6A5 TMEM273 TFEC C1QL1 SLC43A3 RDH8 VCX3B TMEM39B CTXN1 OSBPL2
FAM81B H1-5 DDX50 CHRNA1 FNBP4 OR1R1 TNK2 H2AC20 KCNU1 C18orf63 KCNJ5 SPEM1 DCAF8L2 GNGT1 BLID ZAR1L LPCAT3 BTNL9 RAX
